# DD-55-SD64_0.1uM

Organism: Homo sapiens
Source: Harmonizome dataset NIBR DRUG-seq U2OS MoA Box Gene Expression Profiles
Set type: drug perturbation
Association: gene-drug perturbation associations by differential expression of gene following drug perturbation
Measurement: gene expression by RNA-seq

Dose=0.1uM, 4-(8-(3-Nitrophenyl)-1,7-naphthyridin-6-yl)benzoic acid, Phosphodiesterase IV Inhibitors targeting PDE4C (Novartis, 9999276)

Increased expression (40):
APRT, TIMM8B, RPL18A, COX6B1, ATOX1, IDH3G, KRT81, PKMYT1, CSNK2B, VTA1, COX8A, SSNA1, RPS27, HSD17B10, HSPB1, PHPT1, SSR4, RPS5, MZT2B, PRDX5, RPS15, MTLN, ROMO1, RPLP1, EIF5AL1,
RPS18, LSM7, RPL15, RPP21, MT1X, LGALS1, CENPX, NDUFB10, FAU, NDUFC2, FES, RPL28, RPL18, METTL26, MICOS13

Decreased expression (10):
- EEF1A1 (eukaryotic translation elongation factor 1 alpha 1)
- MAGEA4 (MAGE family member A4)
- CDC23 (cell division cycle 23)
- SRSF2 (serine and arginine rich splicing factor 2)
- EIF4E (eukaryotic translation initiation factor 4E)
- MAGEA12 (MAGE family member A12)
- FOXF2 (forkhead box F2)
- MAGEA3 (MAGE family member A3)
- XPO1 (exportin 1)
- AP5M1 (adaptor related protein complex 5 subunit mu 1)

Link: https://pubchem.ncbi.nlm.nih.gov/compound/9999276
